LJP005 HS578T 24H-BYL719-3.33
Homo sapiens, Enrichr library LINCS L1000 Chem Pert

Set type: genes differentially expressed after treatment with a drug or compound
Resource: https://clue.io/

Up-regulated or higher (65):
- A2M (alpha-2-macroglobulin)
- ABAT (4-aminobutyrate aminotransferase)
- ACOT13 (acyl-CoA thioesterase 13)
- ADAMDEC1 (ADAM like decysin 1)
- AKAP8L (A-kinase anchoring protein 8 like)
- ALB (albumin)
- ALDOB (aldolase, fructose-bisphosphate B)
- APOD (apolipoprotein D)
- APOH (apolipoprotein H)
- AZGP1 (alpha-2-glycoprotein 1, zinc-binding)
- BTG1 (BTG anti-proliferation factor 1)
- CCL18 (C-C motif chemokine ligand 18)
- CD302 (CD302 molecule)
- CD55 (CD55 molecule (Cromer blood group))
- CD99 (CD99 molecule (Xg blood group))
- CHN1 (chimerin 1)
- COL11A1 (collagen type XI alpha 1 chain)
- COL5A2 (collagen type V alpha 2 chain)
- CSGALNACT1 (chondroitin sulfate N-acetylgalactosaminyltransferase 1)
- CXCL13 (C-X-C motif chemokine ligand 13)
- CXCL9 (C-X-C motif chemokine ligand 9)
- CYP1A1 (cytochrome P450 family 1 subfamily A member 1)
- FAM8A1 (family with sequence similarity 8 member A1)
- FGA (fibrinogen alpha chain)
- FGB (fibrinogen beta chain)
- FGFR2 (fibroblast growth factor receptor 2)
- FGG (fibrinogen gamma chain)
- FILIP1L (filamin A interacting protein 1 like)
- FN1 (fibronectin 1)
- FOXO4 (forkhead box O4)
- FZD7 (frizzled class receptor 7)
- GZMA (granzyme A)
- GZMK (granzyme K)
- HGD (homogentisate 1,2-dioxygenase)
- HLA-DQA1 (major histocompatibility complex, class II, DQ alpha 1)
- IKZF1 (IKAROS family zinc finger 1)
- LAMP2 (lysosome associated membrane protein 2)
- LDLR (low density lipoprotein receptor)
- LEF1 (lymphoid enhancer binding factor 1)
- MIR22HG (MIR22 host gene)
- MMP12 (matrix metallopeptidase 12)
- NDRG1 (N-myc downstream regulated 1)
- NQO2 (N-ribosyldihydronicotinamide:quinone dehydrogenase 2)
- NTS (neurotensin)
- PCK1 (phosphoenolpyruvate carboxykinase 1)
- PLCL1 (phospholipase C like 1 (inactive))
- PLS3 (plastin 3)
- PPP3CA (protein phosphatase 3 catalytic subunit alpha)
- PRG2 (proteoglycan 2, pro eosinophil major basic protein)
- PRNP (prion protein (Kanno blood group))
- PTGDS (prostaglandin D2 synthase)
- RASGRP1 (RAS guanyl releasing protein 1)
- SAT1 (spermidine/spermine N1-acetyltransferase 1)
- SCD5 (stearoyl-CoA desaturase 5)
- SERPINB9 (serpin family B member 9)
- SLC7A11 (solute carrier family 7 member 11)
- SOX4 (SRY-box transcription factor 4)
- SYT1 (synaptotagmin 1)
- TBC1D9 (TBC1 domain family member 9)
- TCF4 (transcription factor 4)
- TFPI (tissue factor pathway inhibitor)
- THBS1 (thrombospondin 1)
- UBXN4 (UBX domain protein 4)
- WWTR1 (WW domain containing transcription regulator 1)
- YPEL5 (yippee like 5)

Down-regulated or lower (17):
- APP (amyloid beta precursor protein)
- CADM1 (cell adhesion molecule 1)
- CALR (calreticulin)
- CDC20 (cell division cycle 20)
- CREB1 (cAMP responsive element binding protein 1)
- CXCL8 (C-X-C motif chemokine ligand 8)
- EIF5A (eukaryotic translation initiation factor 5A)
- IFIT1 (interferon induced protein with tetratricopeptide repeats 1)
- IFIT3 (interferon induced protein with tetratricopeptide repeats 3)
- IGFBP4 (insulin like growth factor binding protein 4)
- KRT19 (keratin 19)
- KRT7 (keratin 7)
- LTF (lactotransferrin)
- MUC1 (mucin 1, cell surface associated)
- SIRT3 (sirtuin 3)
- SLC16A3 (solute carrier family 16 member 3)
- ZDHHC6 (zDHHC palmitoyltransferase 6)
